Organism: Homo sapiens
Source: Enrichr library RummaGEO DrugPerturbations 2025
Set type: genes differentially expressed after treatment with a drug or compound
Resource: https://rummageo.com/

Up-regulated or higher (1335):
AARS1, ABCA2, ABCA6, ABCA7, ABCB1, ABHD3, ABL1, ABLIM1, ACOD1, ACSL3, ACTN4, ACVR1B, ACY3, ADA2, ADAM17, ADAM19, ADAM9, ADAMTS13, ADCY7, ADCY8, ADGRG5, ADI1, AFF3, AK2, AKAP5,
AKT3, ALG2, ALG8, ALOX5AP, ALPK2, AMMECR1, AMOT, AMZ1, ANAPC2, ANAPC5, ANK3, ANKLE1, ANKRD13A, ANKS6, ANLN, AP1B1, AP1G2, APAF1, APBB1, APBB2, APOBEC3B, APOL6, APOLD1, ARG2, ARHGAP20,
ARHGAP27, ARHGAP35, ARHGEF39, ARHGEF4, ARHGEF7, ARK2N, ARL14, ARL4C, ARMC9, ASAH1, ASAP1, ASCL1, ASF1B, ASNS, ASTN2, ATAD2, ATAD3B, ATAD5, ATG16L1, ATP10D, ATP2A2, ATP5IF1, ATP5MC1, AUTS2, AVL9,
B3GALT9, B3GAT3, B3GNT5, BANK1, BASP1, BAZ1B, BCAS1, BCAT2, BCL2L10, BCL2L11, BCL6, BCL7A, BHLHA15, BHLHE41, BICD2, BICDL1, BIN2, BLCAP, BLM, BMP2K, BORCS8, BRAT1, BRCA1, BRCA2, BRI3BP,
BRIP1, BRPF3, BTBD6, BUB1B, BZW2, C12orf76, C17orf78, C18orf54, C19orf47, C1GALT1, C1orf21, C1orf35, C21orf58, C2CD3, C3orf80, C5, C5orf34, C7orf57, CA8, CABIN1, CABLES2, CABP1, CACNA2D4, CASP2, CASP8,
CASP8AP2, CAV1, CBFA2T3, CCAR2, CCDC110, CCDC125, CCDC141, CCDC6, CCDC74A, CCDC88A, CCL2, CCL5, CCM2, CCNA2, CCND3, CCNE1, CCNE2, CCR6, CCR8, CCSAP, CCSER1, CCZ1B, CD101, CD109, CD24,
CD6, CD83, CD99, CDC16, CDC25A, CDC45, CDC6, CDC7, CDCA3, CDCA4, CDCA5, CDCA7, CDH17, CDK1, CDK2, CDK5R1, CDK5RAP2, CDK6, CDKN2C, CDKN3, CDT1, CELSR1, CENPK, CENPL, CENPN,
CENPO, CENPP, CENPU, CENPX, CEP15, CEP152, CEP295, CEP72, CEP85, CFAP157, CFAP20DC, CGREF1, CHAF1A, CHAF1B, CHAMP1, CHCHD7, CHD7, CHEK1, CHEK2, CHI3L2, CHMP7, CHRFAM7A, CHRNA5, CHRNA6, CHST10,
CHST2, CHSY1, CHTF18, CILP, CISD2, CKAP2L, CLCN4, CLDN23, CLIC6, CLINT1, CLMB, CLN6, CLN8, CLSPN, CLSTN1, CMBL, CMPK2, CNGA1, CNTNAP1, CNTRL, COASY, COG4, COL19A1, COL4A4, COL9A3,
COLGALT1, COPS6, CORO6, COTL1, CPM, CPNE5, CPT1A, CR1, CR2, CRACR2B, CREB5, CREG1, CRELD2, CREM, CRTAM, CSE1L, CSPG4, CTNNAL1, CTSB, CTSV, CTSZ, CUEDC1, CXADR, CXCL11, CXCL13,
CXCR3, CXCR4, CXXC1, CYB5R5, CYP19A1, CYP1B1, CYP2R1, CYP51A1, DAPK2, DBF4B, DBNDD1, DCBLD2, DCK, DCLRE1B, DCLRE1C, DDIAS, DDX11, DDX39A, DDX3Y, DDX46, DDX49, DDX55, DDX60L, DEF8, DEGS1,
DENND5A, DENND5B, DEPDC5, DERL3, DFFA, DGKD, DHCR24, DHCR7, DHDDS, DHFR, DIAPH3, DIP2A, DIPK2A, DLGAP3, DMKN, DMTF1, DMXL2, DNA2, DNAJB11, DNAJC3, DNAJC9, DNASE1L3, DNHD1, DNM3, DNMT1,
DOCK4, DOCK5, DONSON, DPEP3, DPH7, DPM2, DPP3, DPP4, DPY19L1, DPYSL3, DRC10, DSCC1, DSG2, DSG4, DSN1, DTL, DTX1, DTYMK, DUT, DYNC2I2, DYRK2, DYRK3, E2F1, E2F2, E2F8,
ECE1, EDEM3, EEF1E1, EEIG1, EEPD1, EFEMP1, EFNA5, EGR2, EHMT1, EIF1AY, EIF3B, EIF4EBP2, ELAPOR2, ELFN1, EMC1, EME1, EME2, ENC1, ENOSF1, ENTR1, EPAS1, EPB41L4B, EPCIP, EPHA10, EPHX1,
EPOP, ERAL1, ERAP1, ERC1, ERCC6L, ERG28, ERI1, ERI2, ERN1, ERP44, ERVK3-1, ESCO2, ETV4, EVA1A, EVL, EXO1, EXOSC2, EXOSC8, EYA1, EZH2, F8A2, F8A3, FABP5, FADS2, FAF1,
FAM111A, FAM133B, FAM161A, FAM167A, FAM171A1, FAM184A, FAM241A, FAM24B, FAM53B, FAM76B, FAM81A, FANCA, FANCC, FANCD2, FANCG, FANCI, FANCM, FAR1, FARP1, FARP2, FARSB, FASLG, FASN, FBLN5, FBP1,
FBXL18, FBXO43, FBXO48, FCER1A, FCGR2B, FCMR, FCRL6, FDFT1, FDPS, FEN1, FGD2, FICD, FIGNL1, FILIP1, FIRRM, FKBP15, FKBP1A, FKTN, FLNB, FLT1, FMNL2, FN1, FN3KRP, FOSL2, FOXK2,
FOXM1, FOXO1, FOXRED2, FRMD4B, FRMD8, FRMPD3, FUS, FUT8, FZR1, GAA, GALE, GALNT1, GALNT12, GALNT14, GALR2, GAPVD1, GAS7, GATD1, GBA1, GCNT1, GDA, GEN1, GGCT, GGTA1, GIMAP6,
GINS1, GINS2, GINS3, GINS4, GJD3, GLIPR2, GMNN, GMPR, GNA12, GNAO1, GNB4, GNG11, GNG4, GNLY, GOLM1, GON7, GPAA1, GPM6A, GPNMB, GPR107, GPR160, GPR171, GPR18, GPR180, GPRIN1,
GPT2, GRAMD1C, GRAMD2B, GRAP2, GRHL1, GRK1, GSDME, GSR, GTF2IRD2B, GTF3C5, GTSE1, GTSF1L, GUSB, GVQW3, GZMK, GZMM, H2AX, HACD3, HASPIN, HAT1, HAUS5, HAVCR2, HCK, HCN3, HDAC1,
HDAC4, HDAC9, HELLS, HELZ2, HENMT1, HHEX, HINT2, HIP1, HJURP, HLA-DRB5, HMGCR, HMGCS1, HMGN1, HMGN3, HMOX1, HMX3, HOMER1, HOMER2, HORMAD2, HOXB9, HP1BP3, HPGD, HROB, HSD17B7, HSH2D,
HSPA2, HSPA4L, HSPA5, HSPG2, HTR3A, HTR6, HTRA1, HYAL3, HYCC1, IARS1, ICA1, ICMT, ID3, IFNLR1, IGF1, IGF1R, IGF2BP2, IGF2BP3, IKZF1, IL10, IL10RA, IL12RB1, IL13RA1, IL16, IL18BP,
IL18R1, IL32, IL5RA, IL9R, IMPA2, INA, INCENP, INPP5F, INTS1, INTS10, INTS13, INTS5, IPO7, IPO9, IQGAP2, IRAK1, IRAK3, IRF8, ISYNA1, ITGAX, ITGB2, ITGB3, ITIH3, ITK, ITPKB,
ITPRIP, ITPRIPL1, IZUMO4, JAG1, JAK1, JAK3, JAZF1, JHY, JPT2, KAT2A, KATNAL2, KBTBD8, KCNA1, KCNA3, KCNAB2, KCNC3, KCP, KCTD12, KDM1B, KDM5D, KDM7A, KHDC1, KHDC1L, KIAA1549L, KIF11,
KIF13A, KIF13B, KIF15, KIF18A, KIF18B, KIF23, KIF24, KIF4A, KIFC1, KIR3DL2, KLF3, KLHL23, KMT5A, KNTC1, KREMEN1, KYAT1, LARS1, LCK, LCOR, LDLR, LDLRAD3, LEF1, LFNG, LGALS3, LGMN,
LHX2, LIG4, LILRA2, LILRB1, LIMK2, LIN54, LIPH, LMAN2, LMBRD2, LMNB2, LMO2, LNPK, LOC102724023, LOC102724560, LOXL3, LPCAT3, LPIN2, LPP, LRIF1, LRIG1, LRP11, LRP12, LRP5, LRR1, LRRC25,
LRRC59, LRRC8A, LRTM2, LRWD1, LTB, LTB4R, LYST, MACIR, MACROH2A1, MALT1, MAN2B2, MANF, MAP3K13, MAP3K21, MAP3K9, MAP4K4, MARCHF3, MARCKSL1, MAST2, MASTL, MBD1, MCM10, MCM3, MCM4, MCM5,
MCM6, MCM7, MCM8, MCPH1, MCTP1, MED12L, MED13L, MED22, MEF2A, MEI1, METTL2B, MFSD12, MGAT4A, MGAT5, MICAL2, MICB, MITD1, MKI67, MLC1, MLLT1, MLXIP, MMAB, MMP1, MMRN1, MND1,
MNS1, MNX1, MOV10, MOXD1, MPC1, MPHOSPH9, MPV17, MRC2, MROH8, MRPS25, MRTFB, MS4A14, MS4A6E, MS4A7, MSANTD3-TMEFF1, MSH2, MSMO1, MTBP, MTHFD1, MTHFR, MTMR9, MTOR, MTSS1, MTUS1, MTX1,
MTX3, MUSK, MYBL1, MYBL2, MYD88, MYH15, MYLIP, MYO19, MYO1D, MYO1F, MYO7B, MYOF, MYOM1, MYORG, MZB1, N4BP3, NAA40, NAE1, NANOS1, NANS, NAPSA, NASP, NCAPD3, NCAPG, NCAPG2,
NCAPH, NCAPH2, NCR3, NCS1, NDC80, NDOR1, NDUFA12, NEMP1, NETO1, NEXN, NFATC2, NFIL3, NHERF1, NHSL1, NID1, NIPAL1, NLGN4X, NME8, NOC2L, NOD1, NOL8, NOM1, NOTCH2, NOTCH2NLB, NPM2,
NPPC, NRARP, NRCAM, NREP, NRG4, NRIP1, NSD2, NSMCE3, NSUN5, NT5C1A, NT5DC2, NT5E, NUF2, NUP107, NUP155, NUP188, NUP214, NUP85, NUP93, NUSAP1, OCLN, OCSTAMP, OGG1, ONECUT2, ORC6,
OSBPL7, OSGEP, P2RX5, P2RY1, P3H2, PACSIN2, PAICS, PALD1, PALLD, PALM2AKAP2, PANK3, PAPOLA, PAQR3, PAQR4, PARM1, PARP2, PARP3, PBK, PCBP3, PCDHA6, PCLAF, PCNA, PCNT, PCP4L1, PCYOX1L,
PCYT2, PDCD1, PDE1C, PDE3B, PDE4DIP, PDIA4, PDLIM1, PDSS1, PEAK1, PEG10, PFN4, PHB1, PHLDA1, PHLPP1, PHTF1, PIEZO1, PIGV, PIGZ, PIK3CG, PIK3R1, PILRB, PINX1, PIP5K1C, PITPNM2, PKMYT1,
PLAAT2, PLAG1, PLAU, PLEKHA7, PLEKHF1, PLK4, PLOD1, PLPP6, PLPPR2, PLXNA3, PM20D2, POFUT1, POLA2, POLD1, POLD2, POLD3, POLE, POLE3, POLE4, POLK, POLR3G, POM121C, POMT1, POU4F1, PPAN-P2RY11,
PPFIA4, PPIF, PPM1L, PPP2R3B, PRADC1, PRAG1, PRB3, PRDM13, PRDM15, PRDM8, PREB, PRIM1, PRKCE, PRKD3, PRKDC, PRNP, PROC, PRPF38B, PRPF4, PRR18, PRXL2C, PSAT1, PSMB2, PSMC3, PSMC3IP,
PSMD11, PSPH, PTAFR, PTCH1, PTGER4, PTK2, PTPDC1, PTPN13, PXMP2, PXMP4, PYGL, PYROXD2, QSOX2, QTGAL, RAB11FIP1, RAB23, RAB31, RAB33B, RAB39A, RAB3A, RAB3B, RAB4A, RAB5C, RABL6, RAD51,
RAD51AP1, RAD54B, RAD54L, RAMP1, RANBP1, RASGRF1, RASSF8, RAVER2, RBBP4, RBBP8, RBL1, RBMS1, RBPMS2, RC3H2, RCAN3, RCC1, RCCD1, RCOR1, RDM1, REC8, RECQL4, REEP4, REEP6, RFC2, RFC3,
RFC4, RFC5, RFLNB, RFT1, RFWD3, RGS2, RHBDD3, RHOBTB2, RIN2, RING1, RMI1, RNASE6, RNASEH1, RNASEH2A, RNASEH2C, RNF125, RNF130, ROCK2, RPA3, RPE, RPN2, RPP25, RPP30, RPS4Y1, RPSA2,
RRAGD, RRM1, RRP1B, RTL5, RUBCNL, RUNDC3B, RXRA, S100PBP, SAA2, SACS, SAE1, SAMD4A, SAMD9, SAMHD1, SAPCD2, SATB1, SBSN, SC5D, SCAI, SCAMP5, SCD, SCG5, SCIN, SCML1, SCML2,
SCRT1, SEC14L3, SEC16A, SEL1L3, SELL, SEMA4A, SEMA4D, SEMA5A, SEMA6A, SEPTIN3, SERPINB6, SETD7, SFRP2, SFTPA2, SFXN1, SFXN5, SGK1, SGO1, SH2D2A, SH3BP5, SH3D19, SH3GLB2, SH3PXD2B, SH3RF3, SHCBP1,
SHISA3, SIK3, SIRPA, SIX1, SKA1, SKA3, SLA2, SLAMF6, SLAMF8, SLBP, SLC12A6, SLC12A9, SLC14A2, SLC16A6, SLC17A9, SLC19A1, SLC1A4, SLC1A5, SLC20A1, SLC25A10, SLC25A15, SLC25A17, SLC25A37, SLC25A4, SLC25A40,
SLC26A6, SLC27A2, SLC27A3, SLC29A4, SLC2A1, SLC2A4RG, SLC2A5, SLC31A1, SLC35D4, SLC35F3, SLC37A2, SLC38A10, SLC39A14, SLC3A2, SLC45A3, SLC4A5, SLC50A1, SLC5A3, SLC68A1, SLC6A4, SLC71A2, SLC7A1, SLC7A5, SLC9A9, SLCO4A1,
SLF2, SLX4, SMC1A, SMC6, SMCHD1, SMIM10, SMOX, SMPD4, SNAPC4, SNRNP25, SNRNP70, SNRPA1, SNRPD3, SNX30, SNX8, SNX9, SORBS2, SORBS3, SOX2, SP8, SPAG5, SPARC, SPATA17, SPATA31H1, SPC24,
SPC25, SPDL1, SPDYE1, SPOCK2, SPON2, SPSB1, SPTLC2, SPTSSB, SQLE, SREK1, SRRT, SRSF10, SRSF2, SSTR3, ST3GAL1, STAMBPL1, STAP2, STARD13, STARD3NL, STIL, STK17A, STK39, STK40, STMN1, STMN3,
STOM, STPG1, STRBP, STS, STT3A, STXBP1, STYXL1, SUCNR1, SUN1, SUV39H2, SYVN1, TACC3, TACR1, TAF9, TAGAP, TANC1, TANC2, TBC1D13, TBC1D14, TBC1D2B, TBC1D9, TBCD, TBCE, TBXT, TCF19,
TCIRG1, TCN2, TCTA, TCTN3, TECR, TEDC2, TERF2, TEX261, TEX30, TFDP1, TFEC, TFPI2, TGFBR1, TGFBR3, TGFBR3L, THEMIS2, THOC1, THOP1, TIAM2, TICRR, TIMELESS, TIPIN, TK1, TLR4, TM9SF3,
TMEM109, TMEM154, TMEM156, TMEM200A, TMEM201, TMEM209, TMEM229B, TMEM245, TMEM252, TMEM65, TMEM97, TMOD2, TMPRSS3, TMX3, TNFRSF10A, TNFRSF10D, TNFRSF11A, TNFRSF18, TNFRSF1B, TNFRSF9, TNFSF10, TNFSF14, TNKS, TNNC1, TNS4,
TOMM40, TOMM5, TONSL, TOP3B, TOPBP1, TOR1A, TOR2A, TOX, TOX2, TPBG, TPP2, TPRN, TPX2, TRA2A, TRABD2A, TRAF3IP3, TRAF5, TRAIP, TRAM2, TREML2, TRERF1, TRIB2, TRIB3, TRIM45, TRIM56,
TRIOBP, TRIP13, TRMU, TRRAP, TSC22D1, TSGA10, TSLIG1, TTC28, TTC39C, TTYH3, TUBB4A, TUBB4B, TUBG1, TUBGCP3, TUG1, TWSG1, TXNRD1, TYK2, TYRO3, U2AF1, UBAC1, UBAC2, UBE2T, UBE4A, UBXN11,
UFD1, UGGT1, UGGT2, UGT8, UHRF1, UNC13B, UNC93B1, UNG, USHBP1, USP18, USP37, USP48, USP53, USP9Y, UST, UTY, UXT, VANGL1, VAV1, VCAM1, VCL, VLDLR, VPS29, VPS39, VRK1,
VWA1, VXN, WDFY1, WDHD1, WDR17, WDR5, WDR62, WDR76, WDR90, WEE1, WHRN, WNT1, WWC1, WWC3, WWOX, XPO7, XRCC2, XRCC3, XYLT1, YBX3, YKT6, YPEL2, YWHAH, ZAP70, ZBED2,
ZBP1, ZBTB10, ZBTB25, ZBTB26, ZBTB40, ZC3H12C, ZC3H4, ZC4H2, ZCCHC14, ZCCHC24, ZDHHC12, ZDHHC16, ZFY, ZGRF1, ZKSCAN1, ZMIZ2, ZMYND10, ZMYND19, ZNF10, ZNF107, ZNF117, ZNF367, ZNF382, ZNF395, ZNF462,
ZNF469, ZNF483, ZNF589, ZNF595, ZNF789, ZNF831, ZNRF3, ZSCAN30, ZSWIM6, ZWINT

Down-regulated or lower (1294):
PDGFRB, SAT2, KLF12, SNTB1, HINT3, ZCCHC7, ARAP1, HNRNPA1, OXTR, HIGD2A, NNT, BCAS3, GLB1, ACADS, PIM2, ZBTB20, HERPUD1, ACTN1, UBE2W, DMD, OAZ1, RFX3, H1-3, CDR2, CERT1,
AFTPH, TET3, TMBIM1, ZFX, ST6GAL1, RPL9, UTS2B, ZNF532, ALDH2, PADI2, SH2B2, CDIPT, GHR, CHI3L1, MGRN1, DNAJC13, PRKD2, PMPCB, LARP6, SYN1, MYCBP2, AURKAIP1, SLCO5A1, UFL1, CPEB4,
EDNRB, ZFAND5, MIGA1, FBN1, CCL3L1, PRPSAP2, TDRD3, ANO3, RAB5B, DHRS7, AKAP13, PNKD, PAX5, TVP23B, IGBP1, SESN1, JPH4, TSPAN33, NT5C, CYTIP, TRIM4, TNFRSF13C, CSNK1D, CD82, TBC1D4,
PLXNA1, MKRN1, NFATC4, RAB9A, BIRC2, FXR1, DIP2B, MACO1, NBEA, EHD1, CD276, BMF, CTDSP2, USP22, ANXA4, SOCS1, NLRC5, CTDNEP1, RPS9, SERTAD2, GNS, TBC1D30, LRRTM4, CHIC1, KRT86,
ANTXR2, SMG6, TACR1, HNRNPLL, LAMC1, PFDN5, ZNF275, VMA22, ZBTB11, CD70, ACOX1, CRTAP, S100A6, IL1R2, REPIN1, RABEP1, ACAP2, SNX29, RPLP2, EIF4A1, CD63, NR1H2, CRYBG1, RPS29, STX4,
CAMTA2, ZNF697, RIC1, MOB2, MOGAT3, PDK3, P4HA1, UBALD2, RMP64, DENND4C, RPL3, MSL2, SPOPL, DENND11, TRO, FOXO3, RILPL2, SLC38A1, SIPA1L1, ADCY6, AFF1, SDC1, KDM4C, VPS51, ISOC1,
EPS8, EIF1, MVP, OXR1, MAN2C1, RAB3GAP2, SHF, TIFA, PCDHB16, ASPH, RGS3, KRT18, KRT17, CTNNA1, CD44, SNX27, PRR7, ITGAL, ZBTB38, MID1IP1, NOP53, KDM6B, SOCS4, LRCH1, IL4I1,
COX7C, PCGF5, KLHL9, TLE4, ATF5, CS, XRN1, RINL, PCDHA4, TMEM242, CBX7, SUCLA2, FUT4, SORT1, MERTK, H2AC11, AJUBA, CPNE8, RNF19A, PCIF1, LAMP3, PDCD1LG2, XIRP2, ADAM8, NR3C1,
ICAM1, ATP2C1, TNFRSF14, NCOA1, TSR2, JADE1, ZFAT, MOGAT1, ZMAT3, RHOV, SQSTM1, PPIL4, CAMLG, LRRC41, CTSS, CNRIP1, PRRT3, HLA-F, NIPBL, PFKL, LAPTM4A, DUSP2, MYRF, BBC3, CCNG1,
LRRK1, PLCL1, PIEZO2, PTPRM, CDC42SE2, CCSER2, ZNF354A, CHD4, ENTREP3, RSRC1, ATF6, ARID2, ARHGEF25, HBG2, GRID1, CSNK1A1, STXBP5, GLIS2, CCL3, ASXL2, HIPK3, UTS2R, TOMM7, FURIN, ZC3H12A,
NCALD, H2AC4, GFPT1, FRMD4A, ZNF740, KRTAP16-1, KCNK5, ITGA1, SMAD5, SPANXN4, PRKAB2, CD226, KDM5A, AAAS, PHF1, SETD2, SCYL1, EXT2, SCO2, RPL34, SPG21, GADD45A, MPRIP, RNF41, PHF10,
LPGAT1, PTK7, SYNPO, ANO10, TRIM71, HACD4, UBE2H, CD200R1, NAPRT, TSPYL1, GPSM3, RPS11, ZNF44, PDSS2, SMARCD1, PTEN, MAGEA6, ZNF761, ABTB1, MARCHF9, ALKBH5, CPXM1, CFP, ABTB2, JCHAIN,
FNDC3B, FTO, PHF3, PBX3, LAG3, MELTF, HLA-DRB1, PLA1A, FBRS, UVRAG, NCKAP1L, TTLL7, ECHDC3, EPS15, BATF, VPS28, RPLP1, SACK1G, CHCHD10, GCSAM, CXorf38, DUSP5, ITPR2, EBI3, STAT5B,
SLFN13, LRCH2, ATP11C, CCDC91, ZNF516, FGR, SAMD8, ANKRD50, SLITRK5, LUZP4, SCD5, PRICKLE2, CD274, GALM, RPS15, EPHB1, GOLGB1, OR2V1, SOD2, RPS6, ORAI3, ZNF432, TMEM181, CTAG2, RALGAPA1,
SMCR8, POLR2A, ZSCAN12, NACC2, MDK, ZNF737, ZXDB, MMAB, PPARGC1B, MAP1B, IRAK4, CD55, PHLPP2, SCAF8, CRYZ, EPB41L1, ZNF841, TNIK, FNDC3A, RABAC1, PTP4A3, SEMA7A, H4C15, MINK1, SERINC1,
DTX4, INPP5K, ATP8A1, CYTH1, RPL14, HBD, DSE, MSL3, MYO1E, CD80, SEMA4B, DNAJB2, DYRK1A, TSPAN14, APBB1IP, NBAS, RNF145, PEX5, MAF1, IDS, MOB3A, CCND2, FGGY, PPFIBP2, TBX15,
NTN1, FBXL4, SPAST, LAMP5, IL21R, C20orf204, RPS15A, PIKFYVE, UNC13D, NEK7, ACADVL, EEF2, TRPV2, SOS1, SEC31A, GGA1, RASGRP3, SUN2, PELI2, RSBN1, SEMA6D, SCAPER, ZMYM2, PACS1, KCNMB1,
HSD17B11, FAT1, KCNQ5, ARHGAP6, TMCC1, ATAD1, POU2AF1, GRAMD1A, MT2A, SCYL2, HLA-B, RRAGA, RPS26, PLXNB1, MGLL, GRK5, CHDH, RPL5, RNF146, CLIP2, PEX5L, EIF4B, SON, KCNMB3, P3H4,
CYFIP1, TULP4, GNG7, ZNF506, IL1R1, RPL31, ASCC3, MRPL13, STX1B, RPS8, BCHE, MYH9, ZDHHC15, HID1, PTK2B, CDS2, ZNF616, SH3GLB1, H2BC4, NEURL3, GALNT2, PMAIP1, JMY, PRR13, PIK3IP1,
CDKN1B, MTMR2, STAG2, TNFRSF13B, ARHGAP18, DENND3, COMMD3-BMI1, MRPL36, NCOR1, PSMD10, MRPL19, RPL29, IGF2R, BTN3A1, ZNF772, VPS53, PPP2R1A, GTSF1, ZBTB47, ABI3, CACNB4, TBX22, COPG1, CARM1, MAGEC1,
SKIL, B3GNT2, PTPRJ, BEX4, TNFAIP2, SEC23A, NT5DC1, RASSF4, KIF3A, ZNF267, VASH2, GTF3C1, BEX3, TCEAL8, TMTC2, CHRM3, ARHGAP31, SARM1, FSTL5, PHC3, TGFB1I1, SPARCL1, FAM171B, SMAD3, USP12,
CD38, KLF6, KDM5B, TMEM106B, TGFB1, NRBP1, TPRG1L, SMARCC2, ARRB1, PPM1H, AK3, SUB1, INSR, WWTR1, IRF4, DPYD, NKAPD1, TRAF7, ZNF639, TRIM13, SECISBP2L, IRF5, PRKCSH, ATN1, FCER2,
KCNN3, PUM2, CCDC50, KRABD3, MYG1, ZNF629, DEPP1, EHBP1, DTX3, MFGE8, CTNND1, CCDC7, KDM2B, TBK1, GNA15, ATF7IP, TMSB4X, PCNX1, JUP, EPHA3, TRMT112, GAGE2E, IGSF3, ATP1B1, TAX1BP3,
FAABTP, HLA-E, CCNDBP1, MAPK6, SLC35D2, KCND2, SPRYD3, FSCN1, RBMX, DGKI, LARGE1, ZFAND3, SULF2, FBXL17, DDX17, FAM169A, RNPEP, NMD3, PTPRS, CNOT12, ALDH1L1, FYCO1, BCL2, GYPE, LRPAP1,
LRP2, NEK6, H3C7, TMEM120A, SPEF2, ZNF385A, SHOC2, TAF1D, ITGB8, SOX4, RUSF1, DDX47, TMEM167B, EHD4, DDX3X, GABARAPL2, ANXA6, CCND1, GSDMD, GADD45B, PCMT1, USP25, LRRC1, RNF103, EIF2A,
AKR1C1, TLR6, BEND4, DUSP4, CLUH, ZNF660, NSUN4, ZZZ3, PRKCA, TFDP2, NCBP2, RHOQ, SSH1, KDM6A, HTR1F, UCP2, ZNF518B, UBD, ST3GAL2, MAGED2, B2M, ULK1, CLEC16A, TIMP1, SINHCAF,
SKAP1, NCK1, HDGFL1, TMEM14C, PLCL2, NLRP5, NIBAN2, DCUN1D1, EVI2B, SIK2, CDC42SE1, RFFL, GPRASP2, C8orf88, NAA30, CORO1B, KIF1C, GPX4, ITPR1, PKNOX2, PPM1A, SLC24A1, PCCB, BAZ2A, HNF4G,
ARHGEF28, MACC1, WNT11, CAB39L, ZNF160, OGFRL1, ILDR1, LRRC49, STK11, CFLAR, HBP1, ANXA11, SNRPN, PSMB10, CCL19, SCGB1D1, SH3BGRL, CDPF1, CNBP, CDYL2, CACNB3, TJP2, KRABD5, TMEM176A, PRORP,
RPL35A, SASH1, BRWD1, ZNF486, PDCD10, VWA8, SQOR, GSPT2, SSR3, ZNF764, ZNF699, RPLP0, ZNF525, USP9X, C1D, SMARCA2, MZT2B, HOOK3, MTMR4, CCNB1IP1, FNIP2, SASH3, NBDY, BTG2, LTBP4,
MECP2, TFEB, WDR11, CSRNP2, TMSB10, MAGED1, MYO3B, DLG1, SPANXB1, ZNF561, TLN2, ARHGEF11, GSK3B, MANEA, HOOK1, CDC37L1, PRKAG1, LDAF1, ZNF148, ARHGAP10, BTG1, KDM5C, SLC25A3, CCNI, HLA-C,
COPZ1, PATJ, PNRC1, CLNS1A, GPRC5C, SENP6, RASSF6, SLC25A21, BBX, MAP3K5, ZIM3, PTMS, FMNL1, SNX33, MEIS2, IL1A, F13A1, FBXW4, WASF2, PCTP, USF2, BTN3A2, TMEM140, PDLIM5, PLSCR3,
NLGN2, FMNL3, BACE1, NSG1, TSPO, MLLT3, NFKBIA, LRRFIP1, ZNF736, ADNP, BCL2L1, CYS1, WBP2, HAAO, FNBP1, BRD10, ILRUN, BORCS6, HTR2C, SMIM26, BCL9, CASTOR2, NFKBIZ, ADGRA3, SLC25A36,
RASSF3, H1-10, ACSS3, SEPTIN9, PRRX1, TFE3, NHSL3, HECTD1, TRIO, MYO9B, UBL7, ZC3H12D, WAPL, TENT5A, EIF2AK3, CD200, ATF3, SIPA1L3, ZBTB4, MAT2B, BCL9L, CAPN2, NME2, COL13A1, DUSP16,
NBR1, PCGF2, PITPNC1, TP63, AMOTL1, ITGB1, RNASEK, MDM4, TGOLN2, MAN1A1, EEF2K, PLEKHM3, ATP5MC2, RPS27A, MKNK2, KPNA3, FAM162A, RNF7, CD48, ARMC8, EIF2S3, MAGEC2, RAB21, ZNF711, DCTN2,
TNFRSF8, PM20D1, RNPEPL1, KCMF1, BLNK, SNN, KCNMA1, XPC, ALCAM, KLHL28, TNIP1, SMAD4, EML3, KDELR1, TCF25, WWP1, STAT5A, POU2F2, BCL3, PRL, TNFSF13, RCSD1, RPSA, KIFAP3, ZNF654,
TIPARP, EIF3F, PLEKHA3, ROBO2, FRMPD2, ARMCX5, NFKB2, SYNE1, TNS1, RRM2B, ZNFX1, LETMD1, ZNF626, PNISR, LONP2, PLAAT3, MAP3K14, SALL2, FLII, NUCB1, BRAF, DNAJB5, BRIP1, P2RY8, PIGR,
SLAMF1, LSM2, NFKBIE, FKBP10, PAN3, MAGEA3, CD79A, CLIC2, DACT1, DENND6B, ADPRH, PKN2, CD86, KRT8, SPINT2, SOX13, TRIQK, MAPK8, VANGL2, MBOAT2, BIN1, SELENOH, C1QBP, PHLDA3, RPL18,
ZNF90, TOM1L2, USP43, SEMA4C, PYGB, PHF11, TP53, HS6ST3, QKI, USP34, FAU, ZNF254, PPP1R9B, LLGL1, MMADHC, ETV6, ELAC2, MUC13, DIAPH2, MAP3K4, PIK3R5, MARCKS, SEC24B, UBE3A, APP,
DRAM2, NUP88, AMFR, SLC16A3, UBA7, AHR, EIF2D, HNRNPC, CDC42EP4, LGALS3BP, ACAP1, RASA2, RNF38, JADE2, SMIM30, BNIP3L, GLIS3, IARS2, SPINK5, MX2, BORCS5, EIF1B, ABHD2, ARTN, CDKL5,
TBC1D15, SPINT1, ZFYVE1, PCNP, CXXC5, HDAC2, KCNJ3, GTF2E2, CYBB, TESPA1, UBXN7, TTC9, SHROOM3, TLK1, EZR, RXRB, GTF2IRD1, PIK3CB, BRSK1, DDX6, KIAA1191, CBLN2, NCF2, ZNF322, ZG16B,
SH3KBP1, PHF8, LY6E, CCPG1, RSL24D1, ABCB7, POU2AF3, GBE1, TMEM119, ESYT2, SOCS6, SGPP2, CASK, PLXNB2, ORMDL3, ARHGAP17, CD40, MDM2, AEBP2, PAQR7, PCMTD1, RPS3A, MED12, KL, RAB7A,
ZNF805, SERINC2, EPB41L2, SPANXA2, INPP4B, PFN2, HLA-A, CTC1, RNASE12, ADGRL1, SLC75A1, MBNL3, SHC1, HBE1, LEPROT, UBR5, SMDT1, IPCEF1, R3HDM2, PCBP2, CERS6, LMBR1L, THY1, MRFAP1, RPS23,
RSPRY1, RHBDF2, TOP2B, PCDH18, RPL18A, BEX2, QPRT, H2AC20, ARHGEF3, ANK1, MYC, ADAM23, NACA, MAP3K2, CLSTN1, ANGPTL6, EIF3L, TEP1, MAB21L1, FLOT1, RPL22L1, SLC7A7, METTL16, AOC1, MON2,
DAND5, TLE3, EIF1AX, CALCRL, GBP6, ZNF33B, CD2BP2, H2BC3, POF1B, CD163L1, SLC25A6, KALRN, FBXO31, GRK3, NATD1, TSPAN11, HOXB7, TSC22D3, RFTN1, RAP2B, MBNL1, ARF1, IKZF2, POU6F1, HNF1B,
TNFSF9, ZEB2, STEAP2, USP3, CNPPD1, CRYM, HEBP2, A4GALT, RAB34, PREX1, SGSH, DAAM1, CREBRF, NUMA1, ACVR2B, SPAG7, CCNI2, STAT6, PAPOLG, AXIN2, PRKCZ, ABCA12, UNC119, UBE2B, MED26,
H1-4, ITSN2, METRN, SRPK2, RASGRP1, SOX18, LYN, SLITRK6, PRKCB, LAPTM5, CRIM1, FIG4, SGMS1, RNF44, PBXIP1, RPS19, RPL37A, VAT1, EIF4A2, PPP4R3A, ROBO1, HMCES, MAPKBP1, SLC44A2, SPTBN1,
GATAD2B, PLS3, PFKM, CST3, ISCU, LDLRAD4, ITPK1, GPX7, OR51B4, ZNF358, FERMT3, SLC11A2, EBF1, FBXW7, STARD10, SDHD, CD164, RPL10A, TMEM176B, MAP2K4, GDF11, SLC4A7, NCF1, ADD1, YPEL5,
ACTR1B, SNAPC3, NR1D2, UBE2R2, CDC42EP3, BICRAL, RND3, PABPC4, BTLA, TLN1, COPA, TSPAN12, PAX9, LPL, PRPF8, CYRIA, UBXN6, MAZ, NTPCR, ASMTL, CSRNP1, LRP10, ZCRB1, MTCL2, HIF1A,
AIG1, PGF, CHMP2A, FATE1, RACK1, ARIH1, ARHGAP9, TM2D3, GTF2A1, RPS12, RABEP2, FBXO3, DCBLD1, NPRL3, HDGFL3, PIK3CA, TNFAIP3, DDX23, MIDN, CCR7, MXD4, RUNX3, FASN, PTPN14, ITGB5,
NFAT5, NFKB1, H1-2, CSK, ATG2A, OTUD5, MDGA1, RPL15, LITAF, TXNDC11, RAC2, CILK1, YPEL3, KCNC4, SLC12A7, CHD3, KLF13, PLOD2, GINM1, SPIRE1, MAP2K1, PARVB, RBM38, CDV3, SPATA20,
VPS54, NHLRC2, ZNF318, LRRC4C, KLK1, VAMP5, UNC119B, KLHL24, ZNF287, KLF9, ARID1B, ADA, PCBP1, IKZF3, CSDE1, DAPK1, TAF7, HLA-DQB2, LRRK2, CSNK1G3, FHIP2A, H2AC6, IQSEC1, PDE4D, IL7,
ZFP36L1, CAMSAP3, UBB, RPS21, MAP2K7, SSBP2, LIN7A, CKAP4, AFDN, CARMIL1, NKD2, AHRR, SERP1, FLRT3, RPS18, KYNU, EVC, CTIF, EXPH5

Set: GSE135030 3 V 6 FLUDARABINE HUMAN
Study: GSE135030
